Thioguanine-12 mg/kg in Corn Oil-Rat-Liver-3d
Rattus norvegicus, Enrichr library DrugMatrix

Set type: genes differentially expressed in rat or human cells and tissues after a compound
Resource: https://ntp.niehs.nih.gov/drugmatrix/

Up-regulated or higher (294):
Sult2a1, Nipsnap1, S100b, Rbm25l1, Sult1b1, Map3k12, Xirp1, Rpl39, Ndufa5, Sult1a1, Cdc45, Mrnip, Akap4, Atp5po, Agt, Ptpn7, Akr1a1, Myd88, Atp6v1a, Rnf10, Psmb3, Fetub, Tmem205, Nudt21, Serpind1,
Alb, Fkbp11, Cdc50a, Pttg1ip, Slc25a20, Cdo1, Slpi, Psmb2, Arf4, Dusp2, Vamp4, Arf5, Mgat3, Prkar2a, Banf1, Trappc6a, Glod5, Ndufb5, Selenbp1, Hacl1, Stard10, Cited4, Ccng1, Rpsa, Capn15,
Vkorc1, Apoa1, Mapk14, Commd5, P2rx2, Reep6, Adtrp, Etf1, Atp5mc3, Tm4sf4, Lamp1, Mgat2, Sds, Eif4a1, Dhdds, Fgb, Rai14, Spp2, Slc7a12, Psma6, Psmd4, Ppp1r3c, Cyb5a, Chpt1, Dcn,
Pccb, Atp5f1a, Mrps5, Serpina3n, Srm, Kdelr2, Stap2, Uox, Ndufb7, Pdia4, Fasn, Prpsap2, Timm13, Slc25a3, HSD3B, Cert1, Prodh1, Pabir1, Cyp2f4, Calm3, Hsd17b6, Atp5mc1, Hspa8, Bri3, Bckdhb,
Creb1, Gc, Vps51, Tln2, Cisd1, Fmo3, P4hb, Ndufv2, Tnfrsf9, Cyp2c6, Asic3, Cyp4a8, Mrpl18, Cmpk1, Perp, Rdh16, Slc40a1, Tmem38b, Slc31a1, Dmgdh, Hikeshi, Mrpl43, Tsku, Serpina11, Manf,
Cisd3, Tnfsf12, Mat1a, Pold4, Marchf9, Katnbl1, Dynll1, Sdc2, Ubqln1, Sephs2, Tspan31, Hsd17b12, Gys2, Park7, Myo1b, Scp2, Mbd3, Mtch2, Lcat, Icam1, Dgat2, Nudt4, Hmga2, Isyna1, Nap1l1,
Atp5f1c, Hrg, Atp5f1d, Mrpl41, Creld2, Havcr1, Acsl4, Cyp3a23-3a1, Pgap6, Ppm1f, Dpyd, Zfp189, Adra1b, Tgoln2, LOC679725, Ccdc47, Jagn1, Selenow, Mfsd2a, Tmed2, Pacc1, Nrbp2, Tacr1, Gdi2, Lamp2,
Nit1, Mtmr7, Cpt2, Slc37a4, Pxmp2, Sars1, Rab5if, Timm17a, Ahcy, Stat3, Rab29, Itih3, Fah, Ppa1, Mrps35, Nupr1, Ube2g2, Hal, Slc2a2, Pnpla2, Bmp1, Pfkfb1, Uqcrh, Acp6, Acaca,
Cd302, Serpina3m, Serpini2, Dstn, Smad5, Ppcs, Lage3, Gchfr, Kynu, Adi1, Ftcd, Arg1, Rps8, Creg1, Nradd, Trnt1, As3mt, Mdh1, Canx, Herpud1, Kcna2, Ssr3, Rpl18, Ethe1, Degs1,
Cycs, Vmp1, Nek7, Faap24, Trir, Cideb, Ak2, Zfp354a, Leng9, Tat, Mtarc1, Akr1d1, Ndfip1, Ndufs2, Tmem176a, Pld2, Vps33b, Shmt2, Spon2, Glyatl2, Smim14, Tnf, Copb2, Ivd, Gpha2,
Psme4, Dapk1, Ube2b, Ccr5, Tpsb2, Eif2s1, Psmc1, Pgam1, Gnmt, Fbp1, Cyp1a1, Sdf2l1, Slc27a2, Psmd6, Nr1i2, Mxd4, Acp2, Fkbp5, Rrp7a, Il6r, Ssna1, Hp, Atp5pb, Rps11, Orm1,
Retreg1, Atp5mf, Plau, Ugt2b15, Ghdc, Tmem147, Anapc2, Entpd4, Psma1, Ndufb8, Osbpl9, Pon1, Cyp3a9, Aadat, Dnajc3, Timm23, Tusc3, Amfr, Pkd2

Down-regulated or lower (306):
Cyp2e1, Glul, Idi1, Slc22a7, Gclc, Gadd45a, Popdc2, Ip6k1, Hadh, Clec4f, Gstt3, Itm2c, St3gal6, Grhpr, Slc38a3, Eln, Fmo1, Pts, Ldha, Mvd, Amacr, Yipf1, Azgp1, Pitpnb, Txndc15,
Plaat3, Csrp1, Tsen34, Lipc, Cxcl1, Nrep, Rpl35a, Mgmt, Pyroxd2, Plpp3, Acox1, Nt5e, Slc22a18, Hsd17b2, Sc5d, Col18a1, Rpl32, Adh4, Zfand6, Pgk1, Nfib, RGD1565157, Rps6, Rnls, Cyp2c22,
Psme1, Dio1, Gclm, Btg2, Acsm2, Lamtor1, Vegfa, Npc2, Abca8a, Cth, Asgr1, Tyrobp, Pdia3, Ppdpf, Itih4, Ugdh, Rab38, Zfp36l1, Tsc22d1, Fdft1, Tmem256, Nipsnap3a, Myh9, Dram2, Ibsp,
Stmp1, Rps15, Sert1, Klf6, Slc7a9, Mvk, Fads2, Egfr, RGD1564906, Acadl, Pah, Rbbp7, Rnase4, Cd14, Pdcd2, Nit2, Rarres2, Anpep, Son, Ywhah, Dhrs3, Pnp, Ces1c, Cpq, Fabp1,
C1s, Acaa1b, Aif1, Sccpdh, Rps10, LOC100125365, Macroh2a1, Sparc, RT1-Da, H1f0, Ca3, Aadac, Upb1, C2, Abhd2, Reln, Echdc1, Enpp2, Crot, Emc3, Apoa5, Cox7b, Slc22a1, Rida, Ccdc80,
Use1, Nsdhl, Gucy1b2, Hacd2, Sod1, Lrpap1, Urah, Acsl3, Rpl12, Acox2, Cpt1a, Clpx, Nme2, C1qa, Fcna, Pmvk, Ccs, S100a9, Chka, Cxcl12, Stmn1, Cyp51, Cela1, Rpl10, Cyp2a2,
Baat, Prodh2, Txn1, Ei24, Psmb9, Stt3b, Psme2, Tmem97, Rps17, LOC100910973, Gck, Ehhadh, Wbp2, Apoc1, Osgin1, Ebp, Ugp2, Babam2, Csad, SULT1C1, Adh1c, Kmo, Pfdn5, Clu, C1qc,
Crem, Cmbl, Rnaset2, C4bpb, Aldh3a2, RGD1565889, Psma2, Fads1, Rdh5, Pnrc1, Cyp1a2, Maob, Msmo1, Fos, Slc10a1, Cpb2, Ces1e, Acat1, Tst, Selenof, Calm2, Ubl3, Ptgr1, Cldn3, Tars1,
Abcc2, Phb2, Acadm, Nherf1, Slc19a2, Fth1, Lrp1, Psmb10, C3, Nfe2l2, Fabp7, Cyp7a1, Comt, Hnrnpm, Ier2, Atf3, Carhsp1, Tbce, Mgat4b, Rps19, Dhtkd1, Psma5, Notch2, Pigr, Rbp1,
Srd5a1, Gnpnat1, Rpl10a, Acly, Helz2, C9, Mif, Mrps33, Cxxc5, C1qb, Akr7a3, Selenop, Stac3, Papss2, Gsta2, Cyp4f6, Psmb4, Alad, Cops4, Dnase1l3, Ube2l6, Acss2, Dusp3, RGD1561181, Hmgcs1,
Lhpp, Oaf, Acsl1, Serpina3c, Apoa2, Abcc6, Map2k5, Rbis, Prph, Adora3, Avpr1a, C5l1, Nlgn2, Erlin1, Cxcl9, Ankrd13c, Irf2bpl, Cd74, Tmed7, Il33, Gstm1, Gsta3, Gbe1, Alas2, Tent2, Nr1h4,
Ddc, Ephx1, Mpc1, Arap1, Serpina10, Swi5, Znrf1, Ephx2, Smpd1, Acaa2, Mdh2, Slc25a30, Apoe, Hao2, Cyp17a1, Cp, Sult1e1, Dynlt3, Apcs, Pgrmc2, Ccl6, Pdia5, Copz1, Cpn1, Urod,
Plg, Srsf5, Rnf128, Pecr, Ang
